Set: nadide-6091
Species: Homo sapiens
Database: Harmonizome dataset CMAP Signatures of Differentially Expressed Genes for Small Molecules
Set type: small molecule perturbation
Association: gene-small molecule associations by differential expression of gene following small molecule perturbation
Measurement: gene expression by microarray

Increased expression (99):
- ACAA2 (acetyl-CoA acyltransferase 2)
- AJAP1 (adherens junctions associated protein 1)
- ALOX5AP (arachidonate 5-lipoxygenase activating protein)
- ANGPTL2 (angiopoietin like 2)
- ANKRD7 (ankyrin repeat domain 7)
- ASAP3 (ArfGAP with SH3 domain, ankyrin repeat and PH domain 3)
- ATP11A (ATPase phospholipid transporting 11A)
- ATP9B (ATPase phospholipid transporting 9B)
- ATXN2L (ataxin 2 like)
- BAIAP3 (BAI1 associated protein 3)
- BCL2 (BCL2 apoptosis regulator)
- BTN2A3P (butyrophilin subfamily 2 member A3, pseudogene)
- BTN3A1 (butyrophilin subfamily 3 member A1)
- C1QTNF1 (C1q and TNF related 1)
- C4BPA (complement component 4 binding protein alpha)
- C8B (complement C8 beta chain)
- CAMSAP1 (calmodulin regulated spectrin associated protein 1)
- CFHR2 (complement factor H related 2)
- CLSTN3 (calsyntenin 3)
- CRHR2 (corticotropin releasing hormone receptor 2)
- CXCR4 (C-X-C motif chemokine receptor 4)
- CYP2C9 (cytochrome P450 family 2 subfamily C member 9)
- DAG1 (dystroglycan 1)
- DGCR8 (DGCR8 microprocessor complex subunit)
- DOCK5 (dedicator of cytokinesis 5)
- EDA (ectodysplasin A)
- ELOVL5 (ELOVL fatty acid elongase 5)
- ETV6 (ETS variant transcription factor 6)
- FEZ2 (fasciculation and elongation protein zeta 2)
- GALNT12 (polypeptide N-acetylgalactosaminyltransferase 12)
- GBA3 (glucosylceramidase beta 3 (gene/pseudogene))
- GLB1L (galactosidase beta 1 like)
- GPR176 (G protein-coupled receptor 176)
- GSAP (gamma-secretase activating protein)
- H1-4 (H1.4 linker histone, cluster member)
- HES2 (hes family bHLH transcription factor 2)
- HLA-DOA (major histocompatibility complex, class II, DO alpha)
- HLA-DQA1 (major histocompatibility complex, class II, DQ alpha 1)
- HYMAI (hydatidiform mole associated and imprinted)
- ICOSLG (inducible T cell costimulator ligand)
- ITGA7 (integrin subunit alpha 7)
- KANSL1L (KAT8 regulatory NSL complex subunit 1 like)
- KCNE2 (potassium voltage-gated channel subfamily E regulatory subunit 2)
- KCNH2 (potassium voltage-gated channel subfamily H member 2)
- LAMP1 (lysosome associated membrane protein 1)
- LAT2 (linker for activation of T cells family member 2)
- LCAT (lecithin-cholesterol acyltransferase)
- LDLRAD4 (low density lipoprotein receptor class A domain containing 4)
- LRRC23 (leucine rich repeat containing 23)
- MAP4K1 (mitogen-activated protein kinase kinase kinase kinase 1)
- MAP4K2 (mitogen-activated protein kinase kinase kinase kinase 2)
- MAPK8 (mitogen-activated protein kinase 8)
- MAS1 (MAS1 proto-oncogene, G protein-coupled receptor)
- MED25 (mediator complex subunit 25)
- MIER2 (MIER family member 2)
- MLN (motilin)
- MRPL41 (mitochondrial ribosomal protein L41)
- N4BP2L1 (NEDD4 binding protein 2 like 1)
- NF2 (NF2, moesin-ezrin-radixin like (MERLIN) tumor suppressor)
- NR6A1 (nuclear receptor subfamily 6 group A member 1)
- NSUN6 (NOP2/Sun RNA methyltransferase 6)
- NTN1 (netrin 1)
- OR2C1 (olfactory receptor family 2 subfamily C member 1)
- PAX8 (paired box 8)
- PBOV1 (prostate and breast cancer overexpressed 1)
- PDE10A (phosphodiesterase 10A)
- PDPN (podoplanin)
- PRKCI (protein kinase C iota)
- PRUNE2 (prune homolog 2 with BCH domain)
- PTPN1 (protein tyrosine phosphatase non-receptor type 1)
- PTPN11 (protein tyrosine phosphatase non-receptor type 11)
- RAB3B (RAB3B, member RAS oncogene family)
- RAC2 (Rac family small GTPase 2)
- RGS14 (regulator of G protein signaling 14)
- SALL1 (spalt like transcription factor 1)
- SEC14L4 (SEC14 like lipid binding 4)
- SEMA7A (semaphorin 7A (JohnMiltonHagen blood group))
- SFI1 (SFI1 centrin binding protein)
- SKP2 (S-phase kinase associated protein 2)
- SLC16A5 (solute carrier family 16 member 5)
- SLC22A7 (solute carrier family 22 member 7)
- SLC2A5 (solute carrier family 2 member 5)
- SLC5A2 (solute carrier family 5 member 2)
- SLCO2B1 (solute carrier organic anion transporter family member 2B1)
- SPINK5 (serine peptidase inhibitor Kazal type 5)
- SPTAN1 (spectrin alpha, non-erythrocytic 1)
- SPTBN4 (spectrin beta, non-erythrocytic 4)
- SRF (serum response factor)
- SYNGR1 (synaptogyrin 1)
- TBL2 (transducin beta like 2)
- TEX14 (testis expressed 14, intercellular bridge forming factor)
- TGM2 (transglutaminase 2)
- THAP3 (THAP domain containing 3)
- TIMP3 (TIMP metallopeptidase inhibitor 3)
- TMBIM1 (transmembrane BAX inhibitor motif containing 1)
- TMT1A (thiol methyltransferase 1A)
- TRAT1 (T cell receptor associated transmembrane adaptor 1)
- ZBTB7A (zinc finger and BTB domain containing 7A)
- ZNF589 (zinc finger protein 589)

Decreased expression (99):
- ZNF16 (zinc finger protein 16)
- INPP1 (inositol polyphosphate-1-phosphatase)
- SLC38A12 (solute carrier family 38 member 12)
- PREX2 (phosphatidylinositol-3,4,5-trisphosphate dependent Rac exchange factor 2)
- IQCC (IQ motif containing C)
- HNRNPA3P1 (heterogeneous nuclear ribonucleoprotein A3 pseudogene 1)
- LIN7A (lin-7 cell polarity scaffold A)
- CSF1R (colony stimulating factor 1 receptor)
- MXD3 (MAX dimerization protein 3)
- PCDHA5 (protocadherin alpha 5)
- GPRIN2 (G protein regulated inducer of neurite outgrowth 2)
- HOXB2 (homeobox B2)
- FLCN (folliculin)
- MAP3K8 (mitogen-activated protein kinase kinase kinase 8)
- FCHO1 (FCH and mu domain containing endocytic adaptor 1)
- VEZT (vezatin, adherens junctions transmembrane protein)
- ZNF350 (zinc finger protein 350)
- TMEM242 (transmembrane protein 242)
- SCML2 (Scm polycomb group protein like 2)
- IFT140 (intraflagellar transport 140)
- KCTD7 (potassium channel tetramerization domain containing 7)
- UPK3B (uroplakin 3B)
- CYP2B7P (cytochrome P450 family 2 subfamily B member 7, pseudogene)
- ZNF747 (zinc finger protein 747)
- UGGT2 (UDP-glucose glycoprotein glucosyltransferase 2)
- RWDD3 (RWD domain containing 3)
- FOXN2 (forkhead box N2)
- TNRC6B (trinucleotide repeat containing adaptor 6B)
- DYSF (dysferlin)
- DNMT3A (DNA methyltransferase 3 alpha)
- BFSP1 (beaded filament structural protein 1)
- SLC44A1 (solute carrier family 44 member 1)
- OLFML2A (olfactomedin like 2A)
- MYL5 (myosin light chain 5)
- TRAF2 (TNF receptor associated factor 2)
- DNAH17 (dynein axonemal heavy chain 17)
- IRF2BP1 (interferon regulatory factor 2 binding protein 1)
- LOC730101 (uncharacterized LOC730101)
- IL22 (interleukin 22)
- UBXN6 (UBX domain protein 6)
- HSPB6 (heat shock protein family B (small) member 6)
- PTPN14 (protein tyrosine phosphatase non-receptor type 14)
- OVOL1 (ovo like transcriptional repressor 1)
- GNG3 (G protein subunit gamma 3)
- TFAP4 (transcription factor AP-4)
- ZNF324 (zinc finger protein 324)
- GUCY1B2 (guanylate cyclase 1 soluble subunit beta 2 (pseudogene))
- CHKB (choline kinase beta)
- ANP32A-IT1 (ANP32A intronic transcript 1)
- WNT10B (Wnt family member 10B)
- CD82 (CD82 molecule)
- FAM30A (family with sequence similarity 30 member A)
- PHOX2A (paired like homeobox 2A)
- ETNK2 (ethanolamine kinase 2)
- VEGFB (vascular endothelial growth factor B)
- PLA2G3 (phospholipase A2 group III)
- NRSN2 (neurensin 2)
- GABRB2 (gamma-aminobutyric acid type A receptor subunit beta2)
- CCDC9 (coiled-coil domain containing 9)
- ZNF12 (zinc finger protein 12)
- FGL1 (fibrinogen like 1)
- ABL2 (ABL proto-oncogene 2, non-receptor tyrosine kinase)
- TRPV6 (transient receptor potential cation channel subfamily V member 6)
- ZBTB39 (zinc finger and BTB domain containing 39)
- PLEKHF1 (pleckstrin homology and FYVE domain containing 1)
- LRRC8E (leucine rich repeat containing 8 VRAC subunit E)
- LYL1 (LYL1 basic helix-loop-helix family member)
- ACADS (acyl-CoA dehydrogenase short chain)
- LY6G6C (lymphocyte antigen 6 family member G6C)
- MAST3 (microtubule associated serine/threonine kinase 3)
- FPGS (folylpolyglutamate synthase)
- TRAPPC14 (trafficking protein particle complex subunit 14)
- ADAM23 (ADAM metallopeptidase domain 23)
- TRPM4 (transient receptor potential cation channel subfamily M member 4)
- TMCC2 (transmembrane and coiled-coil domain family 2)
- NOL10 (nucleolar protein 10)
- FILIP1L (filamin A interacting protein 1 like)
- RPL23AP32 (ribosomal protein L23a pseudogene 32)
- ZNF551 (zinc finger protein 551)
- KBTBD11 (kelch repeat and BTB domain containing 11)
- MVP (major vault protein)
- PIM1 (Pim-1 proto-oncogene, serine/threonine kinase)
- TFF2 (trefoil factor 2)
- MRPL44 (mitochondrial ribosomal protein L44)
- CCP110 (centriolar coiled-coil protein 110)
- CNTN1 (contactin 1)
- GLI3 (GLI family zinc finger 3)
- ERCC6 (ERCC excision repair 6, chromatin remodeling factor)
- NT5E (5'-nucleotidase ecto)
- TICAM1 (TIR domain containing adaptor molecule 1)
- VAX2 (ventral anterior homeobox 2)
- SLC17A2 (solute carrier family 17 member 2)
- ZNF816 (zinc finger protein 816)
- TSC22D4 (TSC22 domain family member 4)
- MYLK (myosin light chain kinase)
- IFNA14 (interferon alpha 14)
- PRODH (proline dehydrogenase 1)
- LOC729164
- GEM (GTP binding protein overexpressed in skeletal muscle)
